Acetohexamide_NCI-H2030
Homo sapiens, Harmonizome dataset Tahoe Therapeutics Tahoe 100M Perturbation Atlas

Acetohexamide perturbation in NCI-H2030 cell line (Tahoe Therapeutics)

Set type: drug perturbation
Association: gene-drug perturbation associations by differential expression of gene following drug perturbation
Measurement: gene expression by RNA-seq

Increased expression (100):
- PM20D1 (peptidase M20 domain containing 1)
- FTH1 (ferritin heavy chain 1)
- ELL2 (elongation factor for RNA polymerase II 2)
- PDE4D (phosphodiesterase 4D)
- SAMD4A (sterile alpha motif domain containing 4A)
- P4HB (prolyl 4-hydroxylase subunit beta)
- IGFBP3 (insulin like growth factor binding protein 3)
- MCL1 (MCL1 apoptosis regulator, BCL2 family member)
- DOCK4 (dedicator of cytokinesis 4)
- TFPI (tissue factor pathway inhibitor)
- SMOC1 (SPARC related modular calcium binding 1)
- STAT3 (signal transducer and activator of transcription 3)
- ZSWIM6 (zinc finger SWIM-type containing 6)
- COPA (coat protein complex I subunit alpha)
- FNDC3B (fibronectin type III domain containing 3B)
- TAF15 (TATA-box binding protein associated factor 15)
- TM4SF1 (transmembrane 4 L six family member 1)
- IL6 (interleukin 6)
- DOCK5 (dedicator of cytokinesis 5)
- GOLGA4 (golgin A4)
- FAM107B (family with sequence similarity 107 member B)
- BMP6 (bone morphogenetic protein 6)
- PPFIBP1 (PPFIB scaffold protein 1)
- PPIA (peptidylprolyl isomerase A)
- CSNK1A1 (casein kinase 1 alpha 1)
- MYO1E (myosin IE)
- UBASH3B (ubiquitin associated and SH3 domain containing B)
- ATXN1 (ataxin 1)
- TENT5A (terminal nucleotidyltransferase 5A)
- PDE8A (phosphodiesterase 8A)
- POTEF (POTE ankyrin domain family member F)
- ATP11A (ATPase phospholipid transporting 11A)
- TBC1D8 (TBC1 domain family member 8)
- WAC (WW domain containing adaptor with coiled-coil)
- SOD2 (superoxide dismutase 2)
- EPAS1 (endothelial PAS domain protein 1)
- GPRC5A (G protein-coupled receptor class C group 5 member A)
- NDRG1 (N-myc downstream regulated 1)
- ITGB5 (integrin subunit beta 5)
- ERRFI1 (ERBB receptor feedback inhibitor 1)
- NEDD4L (NEDD4 like E3 ubiquitin protein ligase)
- TPT1 (tumor protein, translationally-controlled 1)
- GALNT2 (polypeptide N-acetylgalactosaminyltransferase 2)
- CDCP1 (CUB domain containing protein 1)
- HIBADH (3-hydroxyisobutyrate dehydrogenase)
- BCAR3 (BCAR3 adaptor protein, NSP family member)
- PHLDB2 (pleckstrin homology like domain family B member 2)
- TANC2 (tetratricopeptide repeat, ankyrin repeat and coiled-coil containing 2)
- CD44 (CD44 molecule (IN blood group))
- SEC31A (SEC31 homolog A, COPII component)
- SNX14 (sorting nexin 14)
- MAX (MYC associated transcriptional regulator X)
- CHD1 (chromodomain helicase DNA binding protein 1)
- ABTB2 (ankyrin repeat and BTB domain containing 2)
- RCOR1 (REST corepressor 1)
- CALD1 (caldesmon 1)
- CYP24A1 (cytochrome P450 family 24 subfamily A member 1)
- RABGEF1 (RAB guanine nucleotide exchange factor 1)
- ITGB1 (integrin subunit beta 1)
- ITGA2 (integrin subunit alpha 2)
- NFAT5 (nuclear factor of activated T cells 5)
- USP53 (ubiquitin specific peptidase 53)
- LAMC2 (laminin subunit gamma 2)
- VMP1 (vacuole membrane protein 1)
- ATP2A2 (ATPase sarcoplasmic/endoplasmic reticulum Ca2+ transporting 2)
- POLR2A (RNA polymerase II subunit A)
- ATP2B1 (ATPase plasma membrane Ca2+ transporting 1)
- NFKB1 (nuclear factor kappa B subunit 1)
- PDXDC1 (pyridoxal dependent decarboxylase domain containing 1)
- SRP54 (signal recognition particle 54)
- CMIP (c-Maf inducing protein)
- SOS2 (SOS Ras/Rho guanine nucleotide exchange factor 2)
- USP36 (ubiquitin specific peptidase 36)
- MAP7 (microtubule associated protein 7)
- EPG5 (ectopic P-granules 5 autophagy tethering factor)
- HM13 (histocompatibility minor 13)
- EXT1 (exostosin glycosyltransferase 1)
- VCL (vinculin)
- PMM2 (phosphomannomutase 2)
- CHD1L (chromodomain helicase DNA binding protein 1 like)
- OSMR (oncostatin M receptor)
- AVL9 (AVL9 cell migration associated)
- TGM2 (transglutaminase 2)
- NEMF (nuclear export mediator factor)
- MSN (moesin)
- RASSF8 (Ras association domain family member 8)
- HLA-B (major histocompatibility complex, class I, B)
- RPS8 (ribosomal protein S8)
- NDEL1 (nudE neurodevelopment protein 1 like 1)
- SPOCK1 (SPARC (osteonectin), cwcv and kazal like domains proteoglycan 1)
- BASP1 (brain abundant membrane attached signal protein 1)
- FLNB (filamin B)
- ANKRD12 (ankyrin repeat domain 12)
- ZNRF1 (zinc and ring finger 1)
- HLA-A (major histocompatibility complex, class I, A)
- NPC1 (NPC intracellular cholesterol transporter 1)
- GLS2 (glutaminase 2)
- EGR1 (early growth response 1)
- LOC102724023 (glutamine amidotransferase class 1 domain containing 3B)
- NFKBIA (NFKB inhibitor alpha)

Decreased expression (100):
TXNRD1, HSP90AA1, FTL, TMSB10, MT2A, PABPC1, PTMA, VIM, HSPA5, GRAMD1B, RPL19, RPS4Y1, NQO1, TFPI2, RAD21, TOP2A, RPL23, SLC38A2, HSP90AB1, HDAC9, MKLN1, BICC1, HNRNPA2B1, CYP1B1, ROBO2,
RPLP0, NPM1, ECT2, CYRIB, HNRNPU, CSGALNACT1, RPS21, YBX3, SYNE2, GAPDH, RPL8, YBX1, DST, FGB, SCD, ANKRD28, THSD4, CAVIN1, YWHAE, RHOA, APP, TBC1D5, NUCKS1, AHNAK, PRKDC,
WDR43, MORF4L1, XRCC5, RHEB, TMEM123, ERBIN, RPS5, TPX2, YWHAZ, TBL1XR1, RTN4, TNPO1, EIF4A1, AP2B1, SEPTIN7, MBNL1, MYL12B, MTHFD1L, KIF5B, CCT5, USP34, ASAP1, ZFHX3, IGF2, PPP2R2A,
PAWR, GNAI1, MAP1LC3B, RPS19, LAPTM4A, RPL18, AHR, HMGA1, ANLN, ASPH, HSP90B1, ILF2, PDIA6, CITED2, EEF2, MKI67, SPIDR, LMNA, RBM39, ATP5F1B, CCT4, SLC7A11, TNRC6B, RPL4, ACACA
